Organism: Homo sapiens
Source: Enrichr library RNAseq Automatic GEO Signatures Human
Set type: genes differentially expressed between conditions of a GEO RNA-seq study

Up-regulated or higher (250):
ALYREF FGFRL1 AC002310.11 TUBB3 PRRC2A CBX6 TBXA2R DHCR24 RHOB RPN1 ACTG1 CBR1 NOC2L NEK6 SLC27A4 WDR5 DAPK3 PSMA7 EXOSC4 LRRC59 IMPDH2 NACC1 EFHD2 DAXX PHB1
SGK1 CANT1 SESN2 LRRC8A ICMT SLC46A1 NPM3 TUBG1 C19orf47 KARS1 PGAM5 ADRM1 BCR AHDC1 METTL13 TAP1 CIAO3 CDR2L TRIB3 JMJD4 RBM15B MRPL4 DTX4 B3GALT6 SENP3
U2AF2 ATG101 RARA PIP5K1C RNF41 TRAF4 TMEM250 CASKIN2 ATP6V0B ABHD6 CARM1 PWP2 SH3TC1 TRIM25 TTLL12 MANEAL RNF40 PHB2 CCT7 COLGALT1 BAHD1 SLC20A1 SCAF1 KLHL26 ZNF593
RPL4 DNAJA3 WWC1 DLGAP4 METRNL SLC35C1 CCT3 YRDC FASTKD4 NIBAN2 TRIM47 HSPA1A TUBB4B PFAS SFN BCL9L ATAD3A AVPI1 ST6GALNAC4 PPP1R9B ZDHHC9 ATP5MF-PTCD1 CCND3 ZNF672 PSMD13
ZNF584 C11orf24 HBA1 GATAD2A TOR3A FARSA FLAD1 MLLT1 LMNB2 HS6ST1 SCO2 RP11-512M8.5 TUBB ZYX SLC61A1 MRGBP TLE3 AGAP3 SGTA CCNJL SLC3A2 DDX39A ID3 JPT1 CD320
PSMC4 ZNF511 GCN1 TOMM40 POP7 ALKBH4 TBC1D13 ALPL BOP1 ARHGAP23 NOTCH1 FAM53B RGS19 RPS19BP1 TGIF2 RUVBL1 ATP6V0C LZTS2 UBQLN4 POLR3D CHAC1 GPT2 RAN PSMC3 SLC38A5
RTL6 IFITM3 SLC6A8 SAMD1 AP5B1 TOR1B HNRNPC MRM2 LY6K GEMIN4 ABCF2 DCTPP1 URGCP GEMIN7 TMEM115 POLR3H IGFBP4 TUBB6 SZRD1 PLOD3 WDR46 SRM AJUBA BAIAP2 BAG1
DNAJC5 DHX30 ST3GAL4 SLC16A3 PLEKHA2 HSPA8 HGH1 ACLY STIP1 CERS2 POLDIP3 SLC7A5 MRPS2 JDP2 UBL4A FBXW5 PHF23 HMGA1 IPO4 MRPL17 CHST3 HSPA1B INTS5 COTL1 LRFN4
VARS1 IMPDH1 ECE2 SLC52A2 THAP4 CDC42EP1 SLC35F6 LPCAT1 IFRD2 CKAP4 FKBP4 DDX56 PPP1R26 SRF BCAR1 FBL FHL3 GTF3C1 DNAJB1 RFLNB RARG TKT RXRA TPM3 SYDE1
ESRRA RPUSD1 ZBTB7B TUBA1B SNU13 ELAVL1 MID1IP1 ARHGEF2 UBE2J2 RPP25 CDK4 RAB34 TMEM109 KIF1C RPL27 KLF13 ABCC1 HPS6 ZC3H7B EEF2 RAI1 NOTCH3 IPO13 KLC2 TSSC4

Down-regulated or lower (250):
AC012358.4, ACCS, ADAM33, ADAMTS6, AF011889.5, AFF1, AGBL3, AHSA2P, ALOX12, AMDHD2, ANKRD49, ANXA2R, AP000769.1, AP1G2, ARHGAP11B, ARHGAP33, ARL17A, ASB16, ATF7IP, ATG14, ATOSA, ATXN3, BACH1, BARD1, BAZ2B,
BIVM, BRCA1, BRD8, C21orf58, C5orf34, C8orf44, C9orf72, CALD1, CCDC150, CCDC152, CCDC82, CCDC9B, CCNG2, CDK5RAP3, CENPC, CENPK, CENPQ, CEP192, CEP295, CEP44, CEP70, CFH, CHKB, CIRSR, CKAP2L,
CNTRL, COL4A3, COL4A5, CPNE7, CREBRF, CTAGE7P, CTC-295J13.3, DDX12P, DDX59, DNAH17, DNHD1, DNM3, DYNLT2, DZIP3, EFCAB7, EFHC1, EMC2, EPM2AIP1, ETAA1, EYA4, EZH1, F2RL3, FAM111A, FAM161A, FAM227A,
FAM229A, FAM76B, FAT4, FBXO43, FEM1C, FGD4, FGF14, FHIP2A, FLRT3, FMN1, FOXL2NB, FOXP2, FRG1CP, GABBR1, GABRE, GEM, GOLGA2P5, GOLGA6L4, GOLGA6L5P, GOLGA8N, GPR173, GUCY2EP, GULP1, HCG27, HECA,
HMGB3P7, HMMR, HSF4, IFT80, IFT81, IGSF10, IL18BP, JMY, JRKL, KCTD7, KDM3A, KIF11, KIFC2, KLHL24, KLHL3, KLHL31, KLRA1P, KNTC1, KRABD5, LCA5, LCN12, LGR5, LMO7, LPIN1, LSMEM1,
MAN2C1, MAPK15, MASP2, MBD5, MBNL2, MCOLN3, MIER1, MSH5-SAPCD1, MST1L, MST1P2, MTERF2, NBEA, NDC80, NEGR1, NFIA, NR1D2, NRBP2, NSUN5P2, NUCB2, NUDT6, NUF2, ODF2L, OXR1, PABPC4L, PCED1A,
PCF11, PCMTD1, PCMTD2, PCSK5, PDCD4, PGGHG, PGM5P2, PI15, PLAG1, PLCB4, PLCXD3, PLSCR4, PNPLA8, PNRC2, POLI, POT1, PPP1R3E, PRORSD1P, PRRT2, PTPRQ, PZP2P, RASSF9, RBMS3, RNF19A, RNF44,
RNPC3, RP11-15J10.1, RP11-22B23.1, RP11-419C5.2, RP11-504P24.3, RP11-551L14.8, RP11-599J14.2, RP11-726G1.1, RP4-635E18.9, RTKN2, S1PR3, SALL4, SAMD9L, SCN9A, SEC31B, SEMA3C, SEMA6D, SENP7, SEPSECS, SERTM2, SESTD1, SH3BGRL, SLC25A16, SLC25A27, SLC25A40,
SLC6A7, SLC9A4, SLFN5, SLITRK6, SLU7, SMC1B, SOS2, SPINK13, SRSF5, STIL, STXBP5, TBC1D15, TBC1D32, TBC1D8B, TBL1XR1, TCEAL9, TENM1, TEX14BP, TIGD1, TMEM198B, TMEM80, TOPORS, TRPS1, TTC32, TTK,
UACA, UFL1, USP53, VAMP1, VGLL3, VMP1, WBP4, WDR19, WDR27, WSB1, ZBED11, ZBED8, ZBTB10, ZEB2, ZFP3, ZGRF1, ZMAT1, ZNF25, ZNF251, ZNF302, ZNF33B, ZNF596, ZNF738, ZNF789, ZNF804A

Gene set: Transcriptomal Late Penetrating Peptides GSE148689 1
Study: GSE148689
